Organism: Homo sapiens
Source: CM4AI KOLF21J CRISPRi Gene Perturbation Atlas, Harmonizome

Up-regulated genes (216):
GJA1 CCDC88C SIGLEC7 IL6 ADAT3 LY6G6D SELENOP TBPL2 KIAA1210 PCDHGA3 POU3F3 MVB12A ACVRL1 MYOT GATA1 SPEGNB SIX2 EPX S100G NLRP14 ACER1 IL40 LGI1 AWAT1 ERICH4
CD3G MMRN1 SLC22A13 CLEC5A PRR29 ZNF208 MAPKBP1 ALDH3A1 NECAB2 WFDC9 IRX3 TMEM271 TMEM168 IGF2 GLIPR1L2 ATAD5 MMEL1 AMBP CALHM3 ZNF556 CLEC4C SEC61A2 POU1F1 OR2AG2 ZBTB38
TRPM5 NRBP2 MMADHC PGAP2 ZNF732 DERPC CYP4F22 CRYGN RAN SLC9C2 HOOK1 KCNJ5 SLC10A6 C7orf57 ACAP1 TESPA1 SFTPB LY6L FGF6 FIMP1 GPR158 C17orf78 TGM1 MSX2 NAA11
DBX2 THAP7 DSG4 GOLGA6D TAS2R40 CA14 PFKFB1 ELOVL1 SMR3B KAZALD1 MYH6 RSPO1 ANKRD55 GOLGA8M INVS ASPA CKM TAS2R3 GPATCH4 LOC124906010 NPY4R SULT6B1 CD80 FAM220A TMED2
PPP1R14D BLNK GCC2 DLL4 B4GALNT1 HAUS5 P2RX2 CNTN3 CDH17 KCNAB2 MGAT4D OLIG3 ZFP57 AGL GATA4 CARNS1 OR1A1 TNFRSF9 CSTL1 SLC22A11 TFAP2A APOA2 RBMX ABHD15 SHLD3
ASCL1 DNTT SCRT1 GSC SLC17A8 FOLR2 LONRF3 ARR3 CHIT1 PKD1L3 LILRB4 FOXI2 ARHGDIB FAM3C RAB7B PRSS33 MAP3K19 TBXT IHO1 TRIM10 STRIT1 ANKRD62 C1orf146 AQP7 SMG6
STOML3 CARD18 RSPH4A TNFRSF13B ARHGAP36 TMEM72 PDYN PROS1 MS4A6E PRSS38 KLF17 PTGFR COL15A1 KCNK3 CERKL ASIC5 IL17F FZD1 MTNR1B SMCO3 TH BCL2L15 PLB1 DRC7 ANAPC7
LKAAEAR1 OR10G8 VWA7 CBLN2 LRRC63 OPRL1 DTHD1 GCNT3 PHACTR3 CZIB EPHA3 FCER1G DHRS9 MUSK OR52N4 WDR76 SDR16C5 SMPX HGFAC PTPN20 MMP12 KLRC1 CAMK2G RNF150 FIGLA
ETV2 ST6GALNAC1 CELA1 TBX22 HHIPL2 VCX3A CLEC4D BPIFC FAM209B ACE2 PAX3 SMLR1 GJB1 RFPL1 ADAMTSL5 AKT2

Silenced gene: PAQR4
